Set: CLTC
Species: Homo sapiens
Database: Harmonizome dataset CM4AI KOLF21J CRISPRi Gene Perturbation Atlas
Description: clathrin, heavy chain (Hc). Clathrin is a major protein component of the cytoplasmic face of intracellular organelles, called coated vesicles and coated pits. These specialized organelles are involved in the intracellular trafficking of receptors and endocytosis of a variety of macromolecules. The basic subunit of the clathrin coat is composed of three heavy chains and three light chains. [provided by RefSeq, Jul 2008] (NCBI Entrez Gene Database, 1213)
Set type: gene perturbation
Association: gene-gene perturbation associations by differential expression of gene A following perturbation of gene B
Measurement: gene expression by RNA-seq

Increased expression (291):
DOCK10, NXNL2, INA, VASN, MISP3, ERAP2, RUMY1, ZBTB16, GPR139, TMEM106A, SLC30A3, KIF6, DNAH9, PGF, CFAP77, ZNF517, TMEM74B, SUMO4, MUS81, CA4, ZNF853, EMP3, NOD1, PRELP, PGAM2,
CASP8, ADGRE5, BTLA, ZNF665, MAGEA4, PLIN4, GJA3, MYBPHL, CD7, HLF, ZBTB2, CDH6, SLC26A9, TRMT61A, LIPH, PLEKHG7, RAI2, ATXN3, IQCJ, RGPD1, FAM194C, PTGER2, ZNF554, MGARP, SHISA7,
GLIS1, SYNDIG1L, C16orf86, LGR6, COL15A1, RNF8, FAM216B, CXCL1, HAUS7, C11orf86, RNF166, VSTM2A, DAPP1, KCNJ2, LRCH2, FAM90A1, RPLP1, C6orf52, GABRA1, GABRA4, CORO1A, SLC23A1, ZNF230, RASSF1, IRF4,
ANKRD42-DT, ABITRAM, TEDC1, GOLGA6L7, NFIC, SAPCD1, FDXACB1, FKBP2, ALX1, ZNF224, C16orf96, MUSTN1, TFF3, ACSL6, THAP12, MATCAP2, CCDC194, NPIPB12, H3C13, CFAP73, CCDC192, UBE2L5, ATP5MGL, SPACDR, PCARE,
CCDC163, TAMALIN, MARCHF10, ATOSB, H2AC13, THBS4, RASD1, PPM1E, CACNG2, ZFP3, PIWIL1, C1QL2, EID3, SMIM10L2A, PHKA2, ING3, NR1I3, COL6A6, PSAPL1, GOLGA6L4, PNPLA1, PXDC1, ZNF449, GCSAM, IMPG2,
BHLHE41, BCO2, F3, TAF13, PRDM7, MROH5, ZBTB22, CDKL4, CNTN3, HCFC2, FPGT, RASSF9, ANKRD31, TMEM102, MATN4, USP18, GDPD5, TSLIG3C, ARL9, KCNK3, KCNK7, RHPN1, SBDS, ZNF2, ZNF365,
DPEP3, PTGDR, FZD9, TRIM25, PRPH2, BTNL9, PRKG2, GAL3ST4, SMYD2, NCR3LG1, AURKC, KLHDC8A, RAD21L1, SLC14A1, VWA1, KLK14, HPD, TMEM204, BAIAP2L2, TRIM54, GABRR3, HLA-DQB1, CCDC175, DRD3, PCDHGA8,
GOLGA6C, RARB, EDN1, DDX60, SYNM, HDAC11, ITGB4, TCEANC, FGR, PHYHIP, TSLP, FAM222A, KLK7, APBB1IP, POTEF, MYO16, TRIB2, TSPEAR, ARID5A, NPY, MICB, RASGRF1, KAT2B, PSD2, OTX1,
NMBR, ASCL3, DPH5, HLA-G, MYO1G, MB, CCDC71, TP53TG5, C10orf105, SPATA12, THSD1, C11orf42, ZNF879, SPON2, GPAT2, CCNI2, LAMP5, SYTL5, PADI3, LY6G5C, TNS2, CBFA2T3, GPR62, KCNK10, CDK2AP2,
CDK2AP1, GABRG3, TNMD, CDCP2, STARD10, FRMPD1, TGM4, ESYT2, NADSYN1, NR1H3, ATP6V1H, EGLN3, LRPAP1, CHRM3, NUFIP1, SLC2A11, NOL4, FYRD1, ZNF507, VWDE, GART, RSPH3, DSN1, ADAM9, EAF2,
ZC3H12A, FAM114A2, TGFB1I1, CNKSR1, PODNL1, CEP170, C1orf94, NCAN, PYDC1, C1QTNF2, KCNT1, PTAR1, SYNDIG1, AFAP1, ADAMTS6, RNF130, RHBDD1, STK40, SKIC8, ANKRD49, SYAP1, TRIM71, DBF4, ATP5MC3, MRPS12,
DCPS, MPPE1, ZNF717, SDK2, PTTG1, C9orf78, E2F8, EPHB4, ZNF385D, MRPS31, ACAP3, VWA5B1, HGH1, AKR1C2, LAG3, NOA1

Decreased expression (143):
- BEND7 (BEN domain containing 7)
- IFT27 (intraflagellar transport 27)
- CALCR (calcitonin receptor)
- TTLL3 (tubulin tyrosine ligase like 3)
- KCTD7 (potassium channel tetramerization domain containing 7)
- SERPINI1 (serpin family I member 1)
- HSPBAP1 (HSPB1 associated protein 1)
- AGAP3 (ArfGAP with GTPase domain, ankyrin repeat and PH domain 3)
- SH3GL1 (SH3 domain containing GRB2 like 1, endophilin A2)
- ZFHX3 (zinc finger homeobox 3)
- LOXL3 (lysyl oxidase like 3)
- TRIM6 (tripartite motif containing 6)
- YIF1B (Yip1 interacting factor homolog B, membrane trafficking protein)
- GUCY2C (guanylate cyclase 2C)
- ZNF793 (zinc finger protein 793)
- RFTN1 (raftlin, lipid raft linker 1)
- SELENBP1 (selenium binding protein 1)
- ZNF232 (zinc finger protein 232)
- IQCE (IQ motif containing E)
- EGLN2 (egl-9 family hypoxia inducible factor 2)
- PGBD2 (piggyBac transposable element derived 2)
- ZNF697 (zinc finger protein 697)
- RNF6 (ring finger protein 6)
- KLHL25 (kelch like family member 25)
- PSTK (phosphoseryl-tRNA kinase)
- ELOVL1 (ELOVL fatty acid elongase 1)
- ZNF878 (zinc finger protein 878)
- CRELD2 (CRELD disulfide isomerase 2)
- MREG (melanoregulin)
- SEC23B (SEC23 homolog B, COPII component)
- DYSF (dysferlin)
- TEX261 (testis expressed 261)
- EMG1 (EMG1 N1-specific pseudouridine methyltransferase)
- CWC22 (CWC22 spliceosome associated protein)
- JADE1 (jade family PHD finger 1)
- STN1 (STN1 subunit of CST complex)
- USP8 (ubiquitin specific peptidase 8)
- SUCLG1 (succinate-CoA ligase GDP/ADP-forming subunit alpha)
- PATJ (PATJ crumbs cell polarity complex component)
- TOE1 (target of EGR1, exonuclease)
- AASDHPPT (aminoadipate-semialdehyde dehydrogenase-phosphopantetheinyl transferase)
- ZCCHC4 (zinc finger CCHC-type containing 4)
- CAMK4 (calcium/calmodulin dependent protein kinase IV)
- ELAC1 (elaC ribonuclease Z 1)
- MICAL1 (microtubule associated monooxygenase, calponin and LIM domain containing 1)
- ERVMER34-1 (endogenous retrovirus group MER34 member 1, envelope)
- SGK1 (serum/glucocorticoid regulated kinase 1)
- SCYL1 (SCY1 like pseudokinase 1)
- ZNF23 (zinc finger protein 23)
- GOLPH3 (golgi phosphoprotein 3)
- PNMA8A (PNMA family member 8A)
- COX14 (cytochrome c oxidase assembly factor COX14)
- RASGEF1B (RasGEF domain family member 1B)
- SIRPA (signal regulatory protein alpha)
- GDAP1 (ganglioside induced differentiation associated protein 1)
- PLLP (plasmolipin)
- CERK (ceramide kinase)
- XRRA1 (X-ray radiation resistance associated 1)
- CLPB (ClpB family mitochondrial disaggregase)
- CCDC8 (coiled-coil domain containing 8 subunit of 3M complex)
- PDCL3 (phosducin like 3)
- ERCC2 (ERCC excision repair 2, TFIIH core complex helicase subunit)
- FASTK (Fas activated serine/threonine kinase)
- TMEM50B (transmembrane protein 50B)
- SRRM4 (serine/arginine repetitive matrix 4)
- BRD2 (bromodomain containing 2)
- PCDH15 (protocadherin related 15)
- ZNF654 (zinc finger protein 654)
- PPCS (phosphopantothenoylcysteine synthetase)
- CHST6 (carbohydrate sulfotransferase 6)
- GSDMD (gasdermin D)
- AMT (aminomethyltransferase)
- ATP6V0D1 (ATPase H+ transporting V0 subunit d1)
- PAFAH1B2 (platelet activating factor acetylhydrolase 1b catalytic subunit 2)
- BAMBI (BMP and activin membrane bound inhibitor)
- TFAP4 (transcription factor AP-4)
- RASA2 (RAS p21 protein activator 2)
- CERS4 (ceramide synthase 4)
- ATP6V1G1 (ATPase H+ transporting V1 subunit G1)
- CADM2 (cell adhesion molecule 2)
- KIAA1671 (KIAA1671)
- ANK3 (ankyrin 3)
- C1GALT1 (core 1 synthase, glycoprotein-N-acetylgalactosamine 3-beta-galactosyltransferase 1)
- SPAG5 (sperm associated antigen 5)
- MIDEAS (mitotic deacetylase associated SANT domain protein)
- ZFP82 (ZFP82 zinc finger protein)
- COLGALT1 (collagen beta(1-O)galactosyltransferase 1)
- GCLM (glutamate-cysteine ligase modifier subunit)
- TRIM8 (tripartite motif containing 8)
- H2AX (H2A.X variant histone)
- TIMM10B (translocase of inner mitochondrial membrane 10B)
- ASS1 (argininosuccinate synthase 1)
- C11orf98 (chromosome 11 open reading frame 98)
- ZNF286A (zinc finger protein 286A)
- ZBED8L (ZBED8 like)
- SPEG (striated muscle enriched protein kinase)
- DOLK (dolichol kinase)
- MARS2 (methionyl-tRNA synthetase 2, mitochondrial)
- IL27RA (interleukin 27 receptor subunit alpha)
- NID2 (nidogen 2)
- SEMA3C (semaphorin 3C)
- PDE4A (phosphodiesterase 4A)
- GRIK1 (glutamate ionotropic receptor kainate type subunit 1)
- PIP5KL1 (phosphatidylinositol-4-phosphate 5-kinase like 1)
- LRMDA (leucine rich melanocyte differentiation associated)
- NAALADL1 (N-acetylated alpha-linked acidic dipeptidase like 1)
- RCBTB2 (RCC1 and BTB domain containing protein 2)
- EVA1A (eva-1 homolog A, regulator of programmed cell death)
- HNRNPA1L2 (heterogeneous nuclear ribonucleoprotein A1 like 2)
- ADH5 (alcohol dehydrogenase 5 (class III), chi polypeptide)
- AIP (AHR interacting HSP90 co-chaperone)
- CATSPERE (catsper channel auxiliary subunit epsilon)
- PRR5 (proline rich 5)
- SASS6 (SAS-6 centriolar assembly protein)
- ACOXL (acyl-CoA oxidase like)
- ABCF2 (ATP binding cassette subfamily F member 2)
- MARVELD1 (MARVEL domain containing 1)
- ZNF136 (zinc finger protein 136)
- MFHAS1 (multifunctional ROCO family signaling regulator 1)
- DDX59 (DEAD-box helicase 59)
- MACF1 (microtubule actin crosslinking factor 1)
- LBR (lamin B receptor)
- FAM117A (family with sequence similarity 117 member A)
- PHAX (phosphorylated adaptor for RNA export)
- CDC7 (cell division cycle 7)
- ESCO1 (establishment of sister chromatid cohesion N-acetyltransferase 1)
- ZNF14 (zinc finger protein 14)
- TRPC5 (transient receptor potential cation channel subfamily C member 5)
- DMXL2 (Dmx like 2)
- KDM5A (lysine demethylase 5A)
- CHML (CHM like Rab escort protein)
- CNOT6L (CCR4-NOT transcription complex subunit 6 like)
- TCF12 (transcription factor 12)
- NFASC (neurofascin)
- DCTN5 (dynactin subunit 5)
- CEP120 (centrosomal protein 120)
- MRPL10 (mitochondrial ribosomal protein L10)
- TFDP2 (transcription factor Dp-2)
- RHEB (Ras homolog, mTORC1 binding)
- GOLM1 (golgi membrane protein 1)
- HSPA1B (heat shock protein family A (Hsp70) member 1B)
- NALF2 (NALCN channel auxiliary factor 2)
- KRABD2 (KRAB domain containing 2)
